Organism: Homo sapiens
Source: Harmonizome dataset CMAP Signatures of Differentially Expressed Genes for Small Molecules
Set type: small molecule perturbation
Association: gene-small molecule associations by differential expression of gene following small molecule perturbation
Measurement: gene expression by microarray

Increased expression (100):
- SUPT7L (SPT7 like, STAGA complex subunit gamma)
- MAP7 (microtubule associated protein 7)
- PAX9 (paired box 9)
- HSDL2 (hydroxysteroid dehydrogenase like 2)
- SRPX2 (sushi repeat containing protein X-linked 2)
- EFNA5 (ephrin A5)
- SMO (smoothened, frizzled class receptor)
- MAFF (MAF bZIP transcription factor F)
- XYLB (xylulokinase)
- PVT1 (Pvt1 oncogene)
- ZFPM2 (zinc finger protein, FOG family member 2)
- MXRA8 (matrix remodeling associated 8)
- LMF2 (lipase maturation factor 2)
- CDKN1C (cyclin dependent kinase inhibitor 1C)
- PCYT2 (phosphate cytidylyltransferase 2, ethanolamine)
- CTSF (cathepsin F)
- RBKS (ribokinase)
- COL5A1 (collagen type V alpha 1 chain)
- FKBP8 (FKBP prolyl isomerase 8)
- BAZ1B (bromodomain adjacent to zinc finger domain 1B)
- MUC4 (mucin 4, cell surface associated)
- CEMIP (cell migration inducing hyaluronidase 1)
- MAPT (microtubule associated protein tau)
- MTA1 (metastasis associated 1)
- NUMA1 (nuclear mitotic apparatus protein 1)
- NR4A1 (nuclear receptor subfamily 4 group A member 1)
- KRT34 (keratin 34)
- SIRT3 (sirtuin 3)
- NSD2 (nuclear receptor binding SET domain protein 2)
- ZFHX3 (zinc finger homeobox 3)
- RAB33B (RAB33B, member RAS oncogene family)
- LIMK1 (LIM domain kinase 1)
- STK4 (serine/threonine kinase 4)
- SCAPER (S-phase cyclin A associated protein in the ER)
- PDGFRA (platelet derived growth factor receptor alpha)
- ABCA7 (ATP binding cassette subfamily A member 7)
- TESK2 (testis associated actin remodelling kinase 2)
- SREBF2 (sterol regulatory element binding transcription factor 2)
- LOC81691
- ETV1 (ETS variant transcription factor 1)
- NF2 (NF2, moesin-ezrin-radixin like (MERLIN) tumor suppressor)
- ATP6V0E1 (ATPase H+ transporting V0 subunit e1)
- MAP3K20 (mitogen-activated protein kinase kinase kinase 20)
- GGA2 (golgi associated, gamma adaptin ear containing, ARF binding protein 2)
- HSF2 (heat shock transcription factor 2)
- PEX26 (peroxisomal biogenesis factor 26)
- MFSD11 (major facilitator superfamily domain containing 11)
- KIF5C (kinesin family member 5C)
- KLF2 (KLF transcription factor 2)
- CD22 (CD22 molecule)
- ZFYVE9 (zinc finger FYVE-type containing 9)
- SERGEF (secretion regulating guanine nucleotide exchange factor)
- PLEKHO1 (pleckstrin homology domain containing O1)
- MYCL (MYCL proto-oncogene, bHLH transcription factor)
- SLC25A16 (solute carrier family 25 member 16)
- PHLDB1 (pleckstrin homology like domain family B member 1)
- INPP5B (inositol polyphosphate-5-phosphatase B)
- LTBP2 (latent transforming growth factor beta binding protein 2)
- RAB31 (RAB31, member RAS oncogene family)
- TTC38 (tetratricopeptide repeat domain 38)
- CA9 (carbonic anhydrase 9)
- PDE4DIP (phosphodiesterase 4D interacting protein)
- COPS8 (COP9 signalosome subunit 8)
- CFLAR (CASP8 and FADD like apoptosis regulator)
- CACYBP (calcyclin binding protein)
- RASAL2 (RAS protein activator like 2)
- GNA14 (G protein subunit alpha 14)
- KDM4C (lysine demethylase 4C)
- IL33 (interleukin 33)
- VPS37A (VPS37A subunit of ESCRT-I)
- FARP2 (FERM, ARH/RhoGEF and pleckstrin domain protein 2)
- SLC6A16 (solute carrier family 6 member 16)
- NAGPA (N-acetylglucosamine-1-phosphodiester alpha-N-acetylglucosaminidase)
- THOC5 (THO complex subunit 5)
- PDK3 (pyruvate dehydrogenase kinase 3)
- CYP27A1 (cytochrome P450 family 27 subfamily A member 1)
- AMDHD2 (amidohydrolase domain containing 2)
- HOXA4 (homeobox A4)
- PPP1R13L (protein phosphatase 1 regulatory subunit 13 like)
- IL11RA (interleukin 11 receptor subunit alpha)
- SLC2A8 (solute carrier family 2 member 8)
- SMYD2 (SET and MYND domain containing 2)
- GNL3L (G protein nucleolar 3 like)
- NT5DC3 (5'-nucleotidase domain containing 3)
- LYL1 (LYL1 basic helix-loop-helix family member)
- HLA-DPA1 (major histocompatibility complex, class II, DP alpha 1)
- RPLP2 (ribosomal protein lateral stalk subunit P2)
- IRF2BP1 (interferon regulatory factor 2 binding protein 1)
- NFKBIL1 (NFKB inhibitor like 1)
- GRK6 (G protein-coupled receptor kinase 6)
- PHKA2 (phosphorylase kinase regulatory subunit alpha 2)
- BACH2 (BACH transcriptional regulator 2)
- SCG2 (secretogranin II)
- RTN2 (reticulon 2)
- MAPK12 (mitogen-activated protein kinase 12)
- MAPK7 (mitogen-activated protein kinase 7)
- CSE1L (chromosome segregation 1 like)
- GK (glycerol kinase)
- IDS (iduronate 2-sulfatase)
- GOLGA8A (golgin A8 family member A)

Decreased expression (99):
CCNT1, SF3A3, PTPN3, MFSD12, PPP3R1, OR7E156P, MUL1, ASB6, HSPA2, BDNF, MCRS1, METRN, HMOX1, BPHL, INCENP, ZNF350, ZSCAN26, GRWD1, CCNE1, PIN1, RRP1, PROSER1, THAP10, ZXDC, CIRSR,
NABP2, LZTR1, STK25, NINJ1, MUS81, ZDHHC14, CRIP2, TMC5, S100P, POLR3D, RHOB, ZNF385D, TRAF6, SDAD1, RUVBL1, USP6NL, VSIG10, RMND1, GPR176, RGS19, HDAC5, HYAL3, SLC39A1, SLC25A23, AKR1C3,
SLC1A3, MNT, POLE, SDC3, RARS1, NECTIN2, OPLAH, VPS33A, ABHD17B, ABT1, UBTD1, RANBP17, FAM86C1P, MCTP1, SIX1, SYTL2, PRKAA2, TRPM2, ZDHHC11, POLH, MBTD1, DNAAF2, SLC41A3, STAG3L1, PLEKHM2,
KMT5A, ERCC2, CFD, TICAM1, RAP1GAP2, TMEM242, IPO8, DDB1, BIRC3, INPP5E, HIRA, SNAPC2, ADA, EEIG1, MYL5, MINDY3, GID4, ATG16L1, THBS3, CFAP44, SLC36A1, FBXO46, MBTPS2, DENND5B

Gene set: ronidazole-7131
